# GSE137187 OE-Klf6KO Saline Mm Islet

Organism: Homo sapiens
Source: Enrichr library Diabetes Perturbations GEO 2022
Set type: genes differentially expressed in disease samples or models against controls
Resource: https://appyters.maayanlab.cloud/#/Gene_Expression_T2D_Signatures

Up-regulated or higher (168):
GFAP, MCOLN3, CLRN1, LRRC3B, RASL10A, FBXW10, KRTAP3-2, CCL11, RNF183, MEGF11, HECW1, SHCBP1L, TTC28, ART1, SHISA6, DMRTA1, NPTX2, PTPRO, MALRD1, KCNRG, UGT1A10, CYP19A1, SCNN1A, TENM1, MRAP2,
APOB, CCDC87, NTM, ANKRD45, LRTM1, PCP2, REG4, DOK6, SCRT2, NANP, BNC2, GSTA2, RAB43, TMEM202, GALNT2, LMOD1, COL22A1, HOXB5, KCNJ5, CRISPLD1, TAS1R1, SERPINE3, MYO3A, GCM1, CCKBR,
UNC5D, OVGP1, SLC10A5, NTNG1, CNNM1, NTRK3, CBLN4, NOS2, COCH, PAX8, FOXG1, EDN2, TRPV3, ACOT12, GABRA1, ITGAD, PGR, SLC45A1, SFRP2, MAMDC4, MOBP, BTBD16, PPP1R1B, XPNPEP2, COX6A2,
AQP8, ASIC4, LINGO3, PTK6, FGFBP3, LRRC15, SERPINC1, SLC24A5, SALL1, ABHD12B, GPAT2, CLVS1, RTL1, GLRA1, SULT6B1, SLC17A4, TRIM71, COL9A2, NACAD, PDE6B, FRMPD4, ZMAT4, SOST, GDF3, PET117,
PKHD1L1, CRHR1, KRT16, CIMIP2A, KRT75, EFHD1, DLX1, MXRA7, CPLX3, MAB21L1, NPAS4, C6, LYPD1, HRC, SUN3, MEGF6, C1QTNF4, NCMAP, HEPACAM, WFDC3, CAPN6, ACOX2, KCND3, RHBDL1, KRT26,
TRPM6, GLI2, RPH3A, CSMD3, TUBAL3, PRSS1, DLX6, SBSPON, MAGIX, LRRC34, TPTE, ADAT3, AVPR1A, ST6GAL2, TXLNB, B3GAT1, CNTN4, GJE1, SMAD9, CSRNP3, HES7, ARL14, KCNH5, ASPHD2, CHRNA4,
SOX2, LIPK, CDK15, DMC1, TAC1, GAD2, POU2F3, MSTN, KEL, GCOM1, HOXB3, FAM107A, COL4A4, HAS3, ANGPTL7, PPARGC1A, IRX4, UGT2A3

Down-regulated or lower (164):
CCNB2, THBS4, ASPM, CDC6, FCMR, FIGNL1, P2RY10, CKAP2, TTK, PTGER2, CXCR5, ACKR1, RNASE6, RAD54B, PDCD1LG2, MARCO, JCHAIN, EXO1, GPR55, PDCD1, NKG7, LSP1, PBK, IRF4, DSC3,
CD52, CD6, CENPE, NCAPG, KLRG1, CTLA4, CD28, CDKN3, KIF2C, CD19, NEK2, SKA1, ARHGEF39, IL2RA, IZUMO1R, SOD3, GCSAM, PRG3, MCEMP1, MYO1G, CCNB1, CD4, TNFSF11, ESCO2, CENPF,
LY6D, CDCA3, CCL22, POU2AF1, SLAMF8, GAL3ST2, SPIB, CCR7, CLEC4E, FGR, CIITA, CXCL9, UBE2C, SELL, UBD, SP140, SP110, CDC25C, MCM10, AURKB, PYHIN1, IL12B, ADAMDEC1, GREM1, TOP2A,
TNFSF13, TIMD4, PAX5, POLE, KIF11, GPR132, HAVCR1, ITGB7, CCNA2, TICRR, MMP9, C1QTNF1, IL2RB, BTLA, TNFRSF13B, CCL24, C4B, CD79B, CCL5, PTPN22, TROAP, STRA6, CCR6, SPAG5, CFP,
CACNA1S, KIFC1, CKAP2L, BUB1, KNSTRN, P2RY13, CD226, MTFR2, MC5R, LAX1, CDK1, NUSAP1, FCRLA, AUNIP, ASB9, SAPCD2, MZB1, CDC20, KIF18B, FLT3, TG, CLSPN, DTL, MCOLN2, DLGAP5,
CXCR6, NLRP3, CFD, CD3G, CD3E, TREML2, IL27RA, MS4A1, CSF2RB, SLPI, BLK, BANK1, CCL8, ICOS, PLK1, GIMAP7, DAPL1, PIF1, BIRC5, TRAF1, CR2, CYP1B1, MXD3, CD2, UHRF1,
SERPINA7, CENPA, B3GNT5, PRELP, MKI67, CD37, HMMR, RAC2, ESPL1, NUF2, SHISA3, CCK, TPX2, GPR18

Study: GSE137187
